CRCGN011_HEPG2_24H:L14
Homo sapiens, Harmonizome dataset Carcinogenome Chemical Perturbation Carcinogenicity Signatures

4-nitro-o-phenylenediamine 20.0 um perturbation at 24 h in HEPG2 (Carcinogenome)

Set type: small molecule perturbation
Association: gene-small molecule perturbation associations by differential expression of gene following small molecule perturbation
Measurement: gene expression by L1000 assay

Increased expression (216):
E2F2, KLHL21, ABHD4, TXNRD1, CYCS, ABCC5, CARMIL1, ADGRE5, NR1H2, NOTCH1, EPHB2, NMU, TLR4, CCDC92, CHEK2, MSRA, ABCB6, ST3GAL5, UGDH, RELB, DYNLT3, SQSTM1, MYC, HMOX1, SRC,
RNF167, PRDM8, POU3F3, SHH, AANAT, GPX2, ADAT1, MCPH1, SSBP2, OXT, NAPSA, SMIM40, CLCN2, HSPA1A, FBXO46, EPHA3, HSD17B3, DGKQ, TFCP2L1, TMEM38B, GRB10, STATH, KDM4D, CAPN15, STEEP1,
CEBPD, PDZD7, PRLH, TCEANC2, MROH7, NDOR1, KCNG2, DEPDC5, HAPLN2, SHOX, DIPK1A, NR1I2, PLCH2, MAB21L2, ACE2, UBE2M, SMR3B, CBX7, NANOS3, PIR, PHAF1, CYP4F3, LMX1B, PARL, MYH13,
CPTP, MRPL37, EPHX1, IKZF4, MAFG, ZMYM1, CDKL2, PDCD1LG2, SPATA31A3, LOC128966601, CPLANE2, H2BC15, DKKL1, FAT4, BZW2, GALR2, HIC1, UTP11, GCM1, RAX, ACTL7A, TCF15, NECTIN4, ALG3, RBMXL2,
ADRA1D, MINAR1, KLF11, GJA3, FOXN1, RABEPK, PAX7, BAMBI, OXCT2, CCR9, EFNA2, CDX4, GNA13, PDE7B, ISCA1, SLC13A4, SSX5, VAMP3, ASCL2, FFAR3, PCDHA10, GSR, APOA4, KCNQ4, TRPV4,
ELL, KIAA0513, CTF1, DMRT1, SYNDIG1, TCP11, ESRRA, ALDH3A1, SLCO3A1, TBL1XR1, CAPN10, FOLR3, CHN1, LAX1, FOXC2, SMR3A, PORCN, ASIC3, GSG1, LGALS4, GPR135, NHLRC1, PFKFB4, PYGO1, PRM2,
LBX1, ZNF778, FUT2, PRICKLE3, TRIM11, SH3BP1, CATSPERZ, TNFRSF10D, SPSB1, SCT, BRDT, NXPE4, YOD1, HTN3, MVB12B, CBX2, RXYLT1, HCRT, FOXD3, APBA3, FNDC8, PRH1, TSSK1B, DOCK5, GPR162,
GPR39, TENT5C, KLK14, ARC, CLPTM1, YBX2, VASP, H2AP, WDR62, AKAP4, OR3A3, EP300, CYP2F1, AKAP3, ATOSB, PDE1A, CLIP4, CFAP46, CNTN2, ATOH1, PELI2, TPSD1, PARM1, AVIL, CRISP2,
ZNF222, HOXB1, TREX2, ZNRF4, CASS4, HEYL, PPARGC1A, POGLUT1, NRDE2, NPAS1, PPP1R11, FAAP20, HOXA3, MAP3K20, ZNF343, FAABTP

Decreased expression (47):
- RFC2 (replication factor C subunit 2)
- ACAA1 (acetyl-CoA acyltransferase 1)
- CD320 (CD320 molecule)
- PUF60 (poly(U) binding splicing factor 60)
- THAP11 (THAP domain containing 11)
- TRIB3 (tribbles pseudokinase 3)
- LDHD (lactate dehydrogenase D)
- CCNB2 (cyclin B2)
- PSMB8 (proteasome 20S subunit beta 8)
- CHMP4B (charged multivesicular body protein 4B)
- ADI1 (acireductone dioxygenase 1)
- PKIG (cAMP-dependent protein kinase inhibitor gamma)
- GNAS (GNAS complex locus)
- CDC25B (cell division cycle 25B)
- AZGP1 (alpha-2-glycoprotein 1, zinc-binding)
- NFKBIA (NFKB inhibitor alpha)
- OXA1L (OXA1L mitochondrial inner membrane insertase)
- FBXL12 (F-box and leucine rich repeat protein 12)
- RRP12 (ribosomal RNA processing 12 homolog)
- ID2 (inhibitor of DNA binding 2)
- DEK (DEK proto-oncogene)
- ISOC1 (isochorismatase domain containing 1)
- CD2AP (CD2 associated protein)
- NMI (N-myc and STAT interactor)
- TPGS1 (tubulin polyglutamylase complex subunit 1)
- GORASP1 (golgi reassembly stacking protein 1)
- HMGA2 (high mobility group AT-hook 2)
- PGM3 (phosphoglucomutase 3)
- CENPE (centromere protein E)
- TOP2B (DNA topoisomerase II beta)
- EIF4H (eukaryotic translation initiation factor 4H)
- NCAPD2 (non-SMC condensin I complex subunit D2)
- RWDD2A (RWD domain containing 2A)
- ZC2HC1A (zinc finger C2HC-type containing 1A)
- HNRNPM (heterogeneous nuclear ribonucleoprotein M)
- DCK (deoxycytidine kinase)
- ACLY (ATP citrate lyase)
- CCT7 (chaperonin containing TCP1 subunit 7)
- MAIP1 (matrix AAA peptidase interacting protein 1)
- TMEM187 (transmembrane protein 187)
- AURKB (aurora kinase B)
- KCNN2 (potassium calcium-activated channel subfamily N member 2)
- CCT4 (chaperonin containing TCP1 subunit 4)
- ACTR8 (actin related protein 8)
- NDUFS6 (NADH:ubiquinone oxidoreductase subunit S6)
- KIF14 (kinesin family member 14)
- PDIA6 (protein disulfide isomerase family A member 6)
